# CMIP

Organism: Homo sapiens
Source: Harmonizome dataset CM4AI KOLF21J CRISPRi Gene Perturbation Atlas
Set type: gene perturbation
Association: gene-gene perturbation associations by differential expression of gene A following perturbation of gene B
Measurement: gene expression by RNA-seq

c-Maf inducing protein. This gene encodes a c-Maf inducing protein that plays a role in T-cell signaling pathway. Alternatively spliced transcript variants encoding different isoforms have been described for this gene. [provided by RefSeq, Aug 2011] (NCBI Entrez Gene Database, 80790)

Increased expression (248):
CCDC87 MYH6 SEL1L2 LMNTD2 PENK LOC124905976 PTGER1 PDE6A UBE2QL1 RBM20 TF SLC9C2 GRIA2 EFCAB12 SRPX2 MEIOB ZNF835 ABCC9 SLC6A18 RAMP3 HIGD1C ADTRP SFTA2 GFI1B SPHK1
GALNT9 RNF17 UCP3 AADACL4 LDHC UGT1A9 MILR1 ZNF503 MS4A4A DCAF4L1 TREM2 PLIN1 NANOS2 SPINK6 XAF1 PAX5 FETUB ARID1B COPZ2 SPINK14 MPO PTGS1 MYO16 ALDH8A1 ZNF567
DLX4 KHDC3L PARP10 TUBB8 RSPO1 SPINT3 PECAM1 RFPL2 GADL1 NCKAP1L TNFRSF9 MT1HL1 CIMIP4 RHCG SRGN FMO1 APOBEC3H C1QTNF9B IFIT1B DOK2 ZNF705D SYT15 HTRA4 AANAT PCDHGA9
LY6S PNMA6F MAP3K4-AS1 GLYATL1B H2BC3 CCDC190 CALHM5 MATCAP2 GNGT2 NPIPB8 GDF9 CHRD GGT6 PRB3 PCDHA3 ACTL10 ISM2 P2RY8 CFHR3 SIX6 CCR6 PSAPL1 CKM IL1RN PLD4
MTMR11 UTS2 BARX2 NR0B1 MSX1 ULBP1 CBLN3 ZACN GBA3 BPIFB1 UGT2B17 ZNF620 CALHM3 PSKH2 COX7B2 SIAH3 RAB40AL KLK11 KLF1 QNG1 C11orf96 TEX19 NACA2 LRRC46 CCL24
ZNF132 KRTAP5-10 DNAH12 HSD17B13 KCNS1 SLC31A2 KLK4 POU4F3 PCDHAC2 ADAM12 CNR2 C10orf105 GOLGA8T OR52N4 MZB1 VMP1 LY6G6D QRFP LHX9 HK3 AICDA CRYBA1 ZC3H12D HTR1B PDCD1LG2
SIGLEC16 B4GALNT1 PRSS37 CFB SIRPB2 FXYD2 NUTM2A SPINT4 MAGEC3 NPAS4 FLG2 CD86 NLRP5 ZPLD1 KIF19 LPA PIK3R6 LANCL3 CLCNKB TMPRSS12 ITPKA KCNC2 FCN3 RNASE7 IL12A
PODN RGR BAG5 NRSN1 BMP6 SYNJ2 PRR14L SP140 ALOX12 ZNF804A CD8B MTUS1 NFE2L1 MORC4 CLMN PALS1 BANK1 PGM3 CDH18 SKAP1 SEPTIN4 NHLH2 COTL1 HIF1A HS3ST2
SLC22A31 LINC02560 SMIM17 NSUN7 CAPS RAB11A DENND5B EP400 SH3GL1 HARS2 INHBC SLC52A2 CCNYL1 MVK PDXP LILRB3 IQCH PADI3 PPME1 TSACC ASPHD2 TPD52L2 FOXL2NB ZBED8L DENND6A
CFAP161 TMEM150A ZNF799 DORIP1 PCDHB3 TXNDC17 RADX RYBP SGO1 OTULINL RBM45 PARVB SPCS2 NCAPH2 LRRC40 UBAC1 SLC50A1 DUSP4 AHR RAVER1 SERINC1 HGH1 NCOA6

Decreased expression (122):
- CDC20B (cell division cycle 20B)
- IL2RB (interleukin 2 receptor subunit beta)
- HMGCLL1 (3-hydroxy-3-methylglutaryl-CoA lyase like 1)
- MCHR1 (melanin concentrating hormone receptor 1)
- LTBP2 (latent transforming growth factor beta binding protein 2)
- GABRG1 (gamma-aminobutyric acid type A receptor subunit gamma1)
- ZNF530 (zinc finger protein 530)
- ABCA13 (ATP binding cassette subfamily A member 13)
- ABCA12 (ATP binding cassette subfamily A member 12)
- CCN3 (cellular communication network factor 3)
- SHOX (SHOX homeobox)
- PROC (protein C, inactivator of coagulation factors Va and VIIIa)
- SLA2 (Src like adaptor 2)
- ACOT1 (acyl-CoA thioesterase 1)
- LOXL4 (lysyl oxidase like 4)
- ECEL1 (endothelin converting enzyme like 1)
- TINCR (TINCR ubiquitin domain containing)
- HSD3B7 (hydroxy-delta-5-steroid dehydrogenase, 3 beta- and steroid delta-isomerase 7)
- SYCP1 (synaptonemal complex protein 1)
- PTK6 (protein tyrosine kinase 6)
- NPIPA6 (nuclear pore complex interacting protein family, member A6)
- SERTM1 (serine rich and transmembrane domain containing 1)
- FIBCD1 (fibrinogen C domain containing 1)
- ACADL (acyl-CoA dehydrogenase long chain)
- TMEM229B (transmembrane protein 229B)
- OR2A42 (olfactory receptor family 2 subfamily A member 42)
- DNAJC12 (DnaJ heat shock protein family (Hsp40) member C12)
- LOC124902436 (talanin)
- DRD4 (dopamine receptor D4)
- INSYN1 (inhibitory synaptic factor 1)
- CCDC27 (coiled-coil domain containing 27)
- SFRP1 (secreted frizzled related protein 1)
- FAT2 (FAT atypical cadherin 2)
- RELN (reelin)
- CTSF (cathepsin F)
- RBM24 (RNA binding motif protein 24)
- CALHM1 (calcium homeostasis modulator 1)
- MAP3K19 (mitogen-activated protein kinase kinase kinase 19)
- ANKRD53 (ankyrin repeat domain 53)
- LOC122526780 (uncharacterized LOC122526780)
- EFNA3 (ephrin A3)
- ZNF319 (zinc finger protein 319)
- TADA2A (transcriptional adaptor 2A)
- KCNE3 (potassium voltage-gated channel subfamily E regulatory subunit 3)
- SBSPON (somatomedin B and thrombospondin type 1 domain containing)
- TWIST2 (twist family bHLH transcription factor 2)
- RBKS (ribokinase)
- SKIC2 (SKI2 subunit of superkiller complex)
- HAVCR2 (hepatitis A virus cellular receptor 2)
- ALG12 (ALG12 alpha-1,6-mannosyltransferase)
- GPR158 (G protein-coupled receptor 158)
- PIGG (phosphatidylinositol glycan anchor biosynthesis class G (EMM blood group))
- CRYAB (crystallin alpha B)
- MYL11 (myosin light chain 11)
- ZNHIT2 (zinc finger HIT-type containing 2)
- SLC7A8 (solute carrier family 7 member 8)
- STRA6 (signaling receptor and transporter of retinol STRA6)
- MAML1 (mastermind like transcriptional coactivator 1)
- NTM (neurotrimin)
- PARL (presenilin associated rhomboid like)
- WDR90 (WD repeat domain 90)
- PTEN (phosphatase and tensin homolog)
- TMBIM1 (transmembrane BAX inhibitor motif containing 1)
- UNC5A (unc-5 netrin receptor A)
- PRLR (prolactin receptor)
- SCN2A (sodium voltage-gated channel alpha subunit 2)
- ENO3 (enolase 3)
- SEMA7A (semaphorin 7A (JohnMiltonHagen blood group))
- TAFAZZIN (tafazzin, phospholipid-lysophospholipid transacylase)
- TBC1D4 (TBC1 domain family member 4)
- MMP24OS (MMP24 opposite strand)
- AIMP2 (aminoacyl tRNA synthetase complex interacting multifunctional protein 2)
- PDSS1 (decaprenyl diphosphate synthase subunit 1)
- H3-3B (H3.3 histone B)
- IPO11 (importin 11)
- RFT1 (RFT1 glycolipid translocator homolog)
- GDF5 (growth differentiation factor 5)
- PLXDC1 (plexin domain containing 1)
- TULP2 (TUB like protein 2)
- ST8SIA4 (ST8 alpha-N-acetyl-neuraminide alpha-2,8-sialyltransferase 4)
- PLPPR1 (phospholipid phosphatase related 1)
- SYNM (synemin)
- RHBDL3 (rhomboid like 3)
- SART1 (spliceosome associated factor 1, recruiter of U4/U6.U5 tri-snRNP)
- TRMT10B (tRNA methyltransferase 10B)
- THAP1 (THAP domain containing 1)
- CCDC137 (coiled-coil domain containing 137)
- IFRD1 (interferon related developmental regulator 1)
- BRPF3 (bromodomain and PHD finger containing 3)
- ZSCAN31 (zinc finger and SCAN domain containing 31)
- SMTN (smoothelin)
- UNC13A (unc-13 homolog A)
- IFT122 (intraflagellar transport 122)
- LLPH (LLP homolog, long-term synaptic facilitation factor)
- ABHD4 (abhydrolase domain containing 4, N-acyl phospholipase B)
- PRKCG (protein kinase C gamma)
- E2F2 (E2F transcription factor 2)
- PJVK (pejvakin)
- RPL13A (ribosomal protein L13a)
- ZWINT (ZW10 interacting kinetochore protein)
- HDLBP (high density lipoprotein binding protein)
- POU6F2 (POU class 6 homeobox 2)
- ZFP41 (ZFP41 zinc finger protein)
- C14orf39 (chromosome 14 open reading frame 39)
- PCDH17 (protocadherin 17)
- MED13L (mediator complex subunit 13L)
- NEURL1B (neuralized E3 ubiquitin protein ligase 1B)
- PIGU (phosphatidylinositol glycan anchor biosynthesis class U)
- PCGF5 (polycomb group ring finger 5)
- PDCL3 (phosducin like 3)
- CRYBB1 (crystallin beta B1)
- ACADSB (acyl-CoA dehydrogenase short/branched chain)
- COL12A1 (collagen type XII alpha 1 chain)
- ZNF529 (zinc finger protein 529)
- SNX30 (sorting nexin family member 30)
- TARBP1 (tRNA guanosine 2 -O-methyltransferase TARBP1)
- LRRC8C (leucine rich repeat containing 8 VRAC subunit C)
- MTMR8 (myotubularin related protein 8)
- SEMA6D (semaphorin 6D)
- TIMM21 (translocase of inner mitochondrial membrane 21)
- ANKRD10 (ankyrin repeat domain 10)
- CMIP (c-Maf inducing protein)
